Organism: Homo sapiens
Source: Harmonizome dataset Carcinogenome Chemical Perturbation Carcinogenicity Signatures
Set type: small molecule perturbation
Association: gene-small molecule perturbation associations by differential expression of gene following small molecule perturbation
Measurement: gene expression by L1000 assay

Increased expression (21):
- NUDT9 (nudix hydrolase 9)
- LOC122526780 (uncharacterized LOC122526780)
- UBQLN2 (ubiquilin 2)
- CHN1 (chimerin 1)
- PPARG (peroxisome proliferator activated receptor gamma)
- CCL2 (C-C motif chemokine ligand 2)
- DCUN1D4 (defective in cullin neddylation 1 domain containing 4)
- GPATCH8 (G-patch domain containing 8)
- BPHL (biphenyl hydrolase like)
- RPL39L (ribosomal protein L39 like)
- IKBKE (inhibitor of nuclear factor kappa B kinase subunit epsilon)
- CEBPD (CCAAT enhancer binding protein delta)
- ABCC5 (ATP binding cassette subfamily C member 5)
- TCFL5 (transcription factor like 5)
- LAGE3 (L antigen family member 3)
- MAP7 (microtubule associated protein 7)
- LPAR2 (lysophosphatidic acid receptor 2)
- ADGRE5 (adhesion G protein-coupled receptor E5)
- PARP2 (poly(ADP-ribose) polymerase 2)
- SRC (SRC proto-oncogene, non-receptor tyrosine kinase)
- UFM1 (ubiquitin fold modifier 1)

Decreased expression (19):
- LDHD (lactate dehydrogenase D)
- ST6GALNAC2 (ST6 N-acetylgalactosaminide alpha-2,6-sialyltransferase 2)
- UBE3C (ubiquitin protein ligase E3C)
- PKIG (cAMP-dependent protein kinase inhibitor gamma)
- TLCD3A (TLC domain containing 3A)
- GNAS (GNAS complex locus)
- HERPUD1 (homocysteine inducible ER protein with ubiquitin like domain 1)
- ZDHHC6 (zDHHC palmitoyltransferase 6)
- CCDC86 (coiled-coil domain containing 86)
- DHRS7 (dehydrogenase/reductase 7)
- CDC20 (cell division cycle 20)
- CCP110 (centriolar coiled-coil protein 110)
- PPP2R5E (protein phosphatase 2 regulatory subunit B'epsilon)
- CNDP2 (carnosine dipeptidase 2)
- EIF5 (eukaryotic translation initiation factor 5)
- CCNB2 (cyclin B2)
- LSM5 (LSM5 homolog, U6 small nuclear RNA and mRNA degradation associated)
- RPS5 (ribosomal protein S5)
- IARS2 (isoleucyl-tRNA synthetase 2, mitochondrial)

Gene list: CRCGN013_HEPG2_24H:P16
methoxychlor 2.53 um perturbation at 24 h in HEPG2 (Carcinogenome)
